Gene set: LJP009 A549 24H-BI-2536-1.11
Species: Homo sapiens
Database: Enrichr library LINCS L1000 Chem Pert
Set type: genes differentially expressed after treatment with a drug or compound
Resource: https://clue.io/

Up-regulated or higher (12):
MECOM FXYD3 PIP5K1B GYPC TRIM2 ASS1 RASGRP1 KRT19 HBB HSPA2 RNASE1 IL1R1

Down-regulated or lower (8):
- ID3 (inhibitor of DNA binding 3)
- LOXL2 (lysyl oxidase like 2)
- MGP (matrix Gla protein)
- PAN2 (poly(A) specific ribonuclease subunit PAN2)
- PEG3 (paternally expressed 3)
- SERPINA1 (serpin family A member 1)
- SERPINE1 (serpin family E member 1)
- TM4SF1 (transmembrane 4 L six family member 1)
